Gene set: CPC002 PC3 6H-digoxigenin-10.0
Species: Homo sapiens
Database: Enrichr library LINCS L1000 Chem Pert
Set type: genes differentially expressed after treatment with a drug or compound
Resource: https://clue.io/

Up-regulated or higher (59):
- ABHD2 (abhydrolase domain containing 2, acylglycerol lipase)
- ADCYAP1 (adenylate cyclase activating polypeptide 1)
- ADRA1A (adrenoceptor alpha 1A)
- AGO2 (argonaute RISC catalytic component 2)
- AMDHD2 (amidohydrolase domain containing 2)
- ANGPTL2 (angiopoietin like 2)
- AP2S1 (adaptor related protein complex 2 subunit sigma 1)
- APOE (apolipoprotein E)
- APOO (apolipoprotein O)
- AQP1 (aquaporin 1 (Colton blood group))
- ARHGAP33 (Rho GTPase activating protein 33)
- ARHGAP35 (Rho GTPase activating protein 35)
- ARID5B (AT-rich interaction domain 5B)
- ARRB2 (arrestin beta 2)
- ATP1A1 (ATPase Na+/K+ transporting subunit alpha 1)
- ATXN10 (ataxin 10)
- AURKA (aurora kinase A)
- BRS3 (bombesin receptor subtype 3)
- BZW1 (basic leucine zipper and W2 domains 1)
- CARMIL1 (capping protein regulator and myosin 1 linker 1)
- CCL5 (C-C motif chemokine ligand 5)
- CDKN1A (cyclin dependent kinase inhibitor 1A)
- CERS4 (ceramide synthase 4)
- CHMP1B (charged multivesicular body protein 1B)
- CLDN7 (claudin 7)
- CORIN (corin, serine peptidase)
- DPM2 (dolichyl-phosphate mannosyltransferase subunit 2, regulatory)
- DSG2 (desmoglein 2)
- ELAVL1 (ELAV like RNA binding protein 1)
- EMC7 (ER membrane protein complex subunit 7)
- EN1 (engrailed homeobox 1)
- ESR1 (estrogen receptor 1)
- EYA1 (EYA transcriptional coactivator and phosphatase 1)
- FZD3 (frizzled class receptor 3)
- GPR107 (G protein-coupled receptor 107)
- GTF2H2B (general transcription factor IIH subunit 2B (pseudogene))
- GZMA (granzyme A)
- HNF4G (hepatocyte nuclear factor 4 gamma)
- ITGB2 (integrin subunit beta 2)
- JPT2 (Jupiter microtubule associated homolog 2)
- NABP1 (nucleic acid binding protein 1)
- NALF2 (NALCN channel auxiliary factor 2)
- NOS3 (nitric oxide synthase 3)
- NOTCH1 (notch receptor 1)
- NSUN6 (NOP2/Sun RNA methyltransferase 6)
- ODAD2 (outer dynein arm docking complex subunit 2)
- PGRMC1 (progesterone receptor membrane component 1)
- PHKB (phosphorylase kinase regulatory subunit beta)
- POLE2 (DNA polymerase epsilon 2, accessory subunit)
- PRCP (prolylcarboxypeptidase)
- RAD50 (RAD50 double strand break repair protein)
- SYK (spleen associated tyrosine kinase)
- TAF1A (TATA-box binding protein associated factor, RNA polymerase I subunit A)
- TBC1D1 (TBC1 domain family member 1)
- TBXA2R (thromboxane A2 receptor)
- TSKU (tsukushi, small leucine rich proteoglycan)
- UBE2C (ubiquitin conjugating enzyme E2 C)
- UBQLN2 (ubiquilin 2)
- WASHC3 (WASH complex subunit 3)

Down-regulated or lower (12):
- AKR1C1 (aldo-keto reductase family 1 member C1)
- ARID1A (AT-rich interaction domain 1A)
- ARL3 (ARF like GTPase 3)
- BNIP3L (BCL2 interacting protein 3 like)
- CENPQ (centromere protein Q)
- EPHB1 (EPH receptor B1)
- GABRP (gamma-aminobutyric acid type A receptor subunit pi)
- HFE (homeostatic iron regulator)
- MIIP (migration and invasion inhibitory protein)
- MVB12B (multivesicular body subunit 12B)
- PCM1 (pericentriolar material 1)
- ZNF586 (zinc finger protein 586)
